Organism: Homo sapiens
Source: Harmonizome dataset Tahoe Therapeutics Tahoe 100M Perturbation Atlas
Set type: drug perturbation
Association: gene-drug perturbation associations by differential expression of gene following drug perturbation
Measurement: gene expression by RNA-seq

Increased expression (100):
- FMNL2 (formin like 2)
- LOC112694756 (uncharaterized LOC112694756)
- HIVEP2 (HIVEP zinc finger 2)
- SMYD3 (SET and MYND domain containing 3)
- HERC4 (HECT and RLD domain containing E3 ubiquitin protein ligase 4)
- HSP90AA1 (heat shock protein 90 alpha family class A member 1)
- HSPA8 (heat shock protein family A (Hsp70) member 8)
- RPL4 (ribosomal protein L4)
- ANO6 (anoctamin 6)
- ATP2B1 (ATPase plasma membrane Ca2+ transporting 1)
- PALM2AKAP2 (PALM2 and AKAP2 fusion)
- TBC1D5 (TBC1 domain family member 5)
- YWHAG (tyrosine 3-monooxygenase/tryptophan 5-monooxygenase activation protein gamma)
- GBE1 (1,4-alpha-glucan branching enzyme 1)
- ESYT2 (extended synaptotagmin 2)
- NAP1L1 (nucleosome assembly protein 1 like 1)
- SPOCK1 (SPARC (osteonectin), cwcv and kazal like domains proteoglycan 1)
- SLC4A7 (solute carrier family 4 member 7)
- TRIO (trio Rho guanine nucleotide exchange factor)
- CRIM1 (cysteine rich transmembrane BMP regulator 1)
- ARIH1 (ariadne RBR E3 ubiquitin protein ligase 1)
- CLTC (clathrin heavy chain)
- MAP3K2 (mitogen-activated protein kinase kinase kinase 2)
- OGA (O-GlcNAcase)
- ITPR3 (inositol 1,4,5-trisphosphate receptor type 3)
- HNRNPA2B1 (heterogeneous nuclear ribonucleoprotein A2/B1)
- CD59 (CD59 molecule (CD59 blood group))
- OXSR1 (oxidative stress responsive kinase 1)
- ARHGAP12 (Rho GTPase activating protein 12)
- MBNL2 (muscleblind like splicing regulator 2)
- MSN (moesin)
- PHF21A (PHD finger protein 21A)
- SMAD3 (SMAD family member 3)
- AFDN (afadin, adherens junction formation factor)
- KMT2E (lysine methyltransferase 2E (inactive))
- KIF1B (kinesin family member 1B)
- ZC3H11A (zinc finger CCCH-type containing 11A)
- PFKFB4 (6-phosphofructo-2-kinase/fructose-2,6-biphosphatase 4)
- SPTAN1 (spectrin alpha, non-erythrocytic 1)
- ERO1A (endoplasmic reticulum oxidoreductase 1 alpha)
- YAP1 (Yes1 associated transcriptional regulator)
- KCNMA1 (potassium calcium-activated channel subfamily M alpha 1)
- ZBTB10 (zinc finger and BTB domain containing 10)
- MYO9B (myosin IXB)
- MATR3 (matrin 3)
- TJP1 (tight junction protein 1)
- FOS (Fos proto-oncogene, AP-1 transcription factor subunit)
- MORF4L1 (mortality factor 4 like 1)
- N4BP2L2 (NEDD4 binding protein 2 like 2)
- MED13L (mediator complex subunit 13L)
- NEDD4 (NEDD4 E3 ubiquitin protein ligase)
- ZSWIM6 (zinc finger SWIM-type containing 6)
- KIAA1958 (KIAA1958)
- TENT2 (terminal nucleotidyltransferase 2)
- IPO7 (importin 7)
- FNIP1 (folliculin interacting protein 1)
- ABTB2 (ankyrin repeat and BTB domain containing 2)
- APLP2 (amyloid beta precursor like protein 2)
- CEP126 (centrosomal protein 126)
- CSNK1A1 (casein kinase 1 alpha 1)
- ATXN1 (ataxin 1)
- MAP3K20 (mitogen-activated protein kinase kinase kinase 20)
- AHCTF1 (AT-hook containing transcription factor 1)
- SEPTIN9 (septin 9)
- MKLN1 (muskelin 1)
- ZNF292 (zinc finger protein 292)
- PHC3 (polyhomeotic homolog 3)
- DENND4A (DENN domain containing 4A)
- PCNX2 (pecanex 2)
- RANBP9 (RAN binding protein 9)
- EXOC5 (exocyst complex component 5)
- TM4SF1 (transmembrane 4 L six family member 1)
- EFL1 (elongation factor like GTPase 1)
- HUWE1 (HECT, UBA and WWE domain containing E3 ubiquitin protein ligase 1)
- XRN2 (5'-3' exoribonuclease 2)
- CDK6 (cyclin dependent kinase 6)
- ZEB1 (zinc finger E-box binding homeobox 1)
- SASH1 (SAM and SH3 domain containing 1)
- SLC2A3 (solute carrier family 2 member 3)
- ASAP1 (ArfGAP with SH3 domain, ankyrin repeat and PH domain 1)
- KLF12 (KLF transcription factor 12)
- ZMIZ1 (zinc finger MIZ-type containing 1)
- CPNE1 (copine 1)
- TOM1L2 (target of myb1 like 2 membrane trafficking protein)
- ATRN (attractin)
- CAPRIN2 (caprin family member 2)
- SLC38A2 (solute carrier family 38 member 2)
- MARK3 (microtubule affinity regulating kinase 3)
- PICALM (phosphatidylinositol binding clathrin assembly protein)
- SHB (SH2 domain containing adaptor protein B)
- ARB2A (ARB2 cotranscriptional regulator A)
- TUBB (tubulin beta class I)
- UBA6 (ubiquitin like modifier activating enzyme 6)
- KDM4B (lysine demethylase 4B)
- MSANTD3 (Myb/SANT DNA binding domain containing 3)
- EIF4A1 (eukaryotic translation initiation factor 4A1)
- MDGA2 (MAM domain containing glycosylphosphatidylinositol anchor 2)
- DTNA (dystrobrevin alpha)
- XRCC5 (X-ray repair cross complementing 5)
- CAMTA1 (calmodulin binding transcription activator 1)

Decreased expression (100):
GAPDH HSP90B1 ZC3HAV1 VIM RIGI HSPA5 HMGA2 RPLP1 TPT1 ZBTB20 LRRFIP1 DST RBM39 MT2A CAVIN1 RPL31 IGF2BP3 NF1 EFNA5 UBB HLA-C SERPINE2 MACF1 RPL35A SPATS2
SIPA1L3 TPM4 ACTG1 MAP3K5 ANKRD11 RSF1 DCBLD2 ZMYND8 GNAS TRIP12 ABL1 SLC25A37 ERCC6L2 FBXO11 RPL26 MAP4 DDX17 PCCA RIN2 INTS6 PHACTR4 CD55 BTG1 TMSB10 PPFIA1
LMAN1 NLRP1 TBC1D8 ASPH NT5E DSTN EIF1 LDHA SCD DYNLRB1 RAI14 EIF2S2 REV3L RPL9 OASL FAM3C HDAC9 LRCH3 ITGB1 TPR IFIT2 EGR1 TNRC18 RPL34 AHNAK
NALCN HM13 TANC2 ZNF609 MAP4K5 PDIA3 LUC7L3 PABPC1 MNAT1 HLA-E TUBB4B ARPC2 PLOD2 FTH1 SEPTIN7 DLGAP4 UBE3A ATG7 ACTN1 MAML2 PRG2 CNOT2 HLA-B ENO1 EPS8

Gene list: Tucatinib_SW 1271
Tucatinib perturbation in SW 1271 cell line (Tahoe Therapeutics)
